Organism: Homo sapiens
Source: Harmonizome dataset LINCS L1000 CMAP Chemical Perturbation Consensus Signatures
Set type: small molecule perturbation
Association: gene-small molecule associations by differential expression of gene following small molecule perturbation
Measurement: gene expression by L1000 assay

Increased expression (273):
CDKN3 IFT52 MYCBP MRPL49 TRIT1 SNRPD2 PPIC GTPBP8 S100A13 CRADD RASGRP2 LYRM4 GABRA1 TSPAN31 RBX1 RSRC1 EFCAB11 ADSL NTAQ1 POLR2G GINS1 PARP11 GPR18 CD79B CDKAL1
RPA3 MED28 RBM3 SKIC8 ITGB3BP LYRM9 RWDD2B SNRNP40 SMARCD3 RPS29 BPHL NIPSNAP1 SSX3 MAD2L1 NDUFC1 POLR2F PTPRCAP SLC50A1 PAK1IP1 H2AC25 CBY1 POP4 SF3B5 NDUFB5 GPN1
EVI2A LILRP2 TMEM14A GPX7 LSM6 PFDN4 GEMIN2 C12orf43 ATP5F1E GET3 S1PR4 MRPS7 METTL5 NDUFAB1 ACTR10 PDSS2 ANAPC10 MAGOHB IFT27 EBAG9 GGH COMMD8 DECR1 FAABTP MIR124-1HG
GTF2H5 CCL21 CYP2A13 QRSL1 PPIH HSD17B11 BIRC5 GRTP1 CYP20A1 CIAO1 FKBP3 GMFG TUBD1 ZNF669 COXFA4 LPAR1 ZBTB16 EMC9 RPL26L1 ZNF226 SUPT4H1 TMEM126B PSMA6 RWDD1 OSGEP
RANBP1 MT1E EXOSC9 TM2D1 LIAS SYNDIG1 MRPL40 UBE2V2 MRPS28 STAMBP LYRM2 ATP5PD SOX15 SNRPB2 ITGAE SESN1 CCR6 NEFH UFD1 ATP5F1C RARRES2 KIAA0319L GRM1 RARRES1 LAIR2
MRPL48 TSNAX NRAS LRRC40 COA1 IGFBP7 BCL2A1 MRPS15 ERCC8 USP9Y GVINP1 HDDC2 MRPL11 ZNF362 MRPL52 SIRPG ARHGAP15 H2AC8 TOMM22 ATP5MC3 LINC00339 EMC8 STON1 SPATA7 COCH
PSME1 PHC3 CD58 UTY AP4S1 MRPL13 TIMM8B TMEM184C LRRN3 DPH5 CDK1 GABRG2 TMEM14B PPP2R3C STXBP2 CBLIF NDUFB3 ERH TNP1 LSP1 NUDT6 TMEM223 PRKG2 TMBIM4 MFSD11
CACNB4 DNAJC8 SIX3 TRAPPC2L COX7B UTP11 DNAL4 MIS18A CRTAM SH2D1A NDUFB1 NDUFB7 CYC1 MS4A1 ATP5ME GCAT WASHC3 EEF1E1 ACOT8 NFYC CLEC2D SLC27A5 RIT2 SHOX2 CD28
NABP2 EIF1AY EYA1 HUS1 IL18 RAE1 MRPL58 TNNT1 DYNC1I1 IFT22 CSF2RA CKS1B ARL3 ELP5 CDR1 C1D CR2 USP14 SLIRP ATP5MF NUP85 TTTY15 NSL1 ATRAID CD48
COX17 C1orf50 RMDN1 MED18 CIRBP SNRPN TRNAU1AP ENY2 RBMS3 SNX2 HOXA1 GSTO1 PMPCB KLHL29 MTCH2 SMARCE1 BCAS3 MED6 COQ3 B4GAT1 FABP5 MRPS33 HPF1 HIKESHI BRD3OS
DRG1 DMAC2L TIMM10 IFT46 SUCLG1 SLC12A5 GATD3 TSLIG2 SNRPG DPM1 KRABD4 RNASEH2A WDR70 NUP37 NDUFB6 MT1HL1 RAD51D CYP2F1 DNAJC15 RAD51C MRS2 FLT3LG POLR2H

Decreased expression (201):
CDK2 PSIP1 EPRS1 EFNA1 IQGAP1 RBBP6 FCHSD2 RANBP2 MARK3 EIF4G2 MCM3AP PLXNA2 ZFAND5 DYNC1H1 GSPT1 WNK1 POGK CLTB UBE3A SH3BP5 AFF1 TMCC1 TRIP12 SLTM AVL9
ITGB1BP2 UBQLN2 ZC3H11A NKX2-1 LAD1 NUP98 CRYBG1 ANKLE2 MIER2 KLC1 MSN AP3D1 PTBP1 WAPL MOGS FNBP1 SPRED2 RUFY1 ARIH1 TRIP11 IL13RA1 UBE2A PANX1 CASK JAK1
CYB5R2 ZRSR2 RNH1 DDAH1 SRPK1 PTTG1IP CYFIP1 RRN3 USP12P1 ITGB1 RAI14 SH3BP4 ARHGEF12 RAP2B XBP1 SIRT7 TIE1 SLC25A28 DUSP4 MED17 TBC1D4 APC PER3 ICE1 LGR5
FKBP15 CREBBP SLC38A10 MEX3D SPTLC2 FBXW11 KLF8 WARS1 RTN4 RCOR1 CDV3 DOHH SOX9 AP2A2 SEC63 TJP2 IL33R SQSTM1 CASR BTAF1 MC4R PDXDC1 PXN EIF4H PRRC2C
DIAPH1 SECISBP2 AFG3L2 ECPAS RELA POLRMT HLA-DQA1 FYCO1 EEF2 CUL3 PLOD3 DHX9 ZNF768 TPP1 LARP4B VCP C9orf78 ALMS1 FUS AFF4 GCC1 MC5R AXIN1 PLEKHA6 NARS1
ESM1 ANP32E PROZ ZNF263 HNRNPU KANK1 TELO2 TGOLN2 CDKL5 SLC6A20 MSL3 TAF15 GPR107 TAP2 PLS3 SEMA4A CEP55 RPL13P5 ZEB1 DMWD ATOSB TAPBP KIAA1549L BAZ1A SLC6A9
HERC2 MYOF NUCLEOLIN SNRK WIZ RANBP6 ELOA GON4L ZNF609 ZSCAN32 PRDM4 ZC3H13 CLEC16A ENG GK3 EP400 GFPT1 RAPGEF2 SMARCA2 TNFRSF10B SEL1L CD93 NPC1L1 USP9X PPP2R2A
XPOT MCL1 ITSN2 ROCK2 COL11A2 DDX3X SEC24B PKD1P1 WDR82 PDS5A MAP1S URB2 LARP4 KNTC1 AHNAK OR7A10 NFATC2IP CDH4 CENPE CPSF6 CCSER2 LPCAT1 SLC22A13 EDRF1 PITRM1
CCT3

Gene list: BRD-K56650430
